BC-22-LS63_0.01uM
Homo sapiens, Harmonizome dataset NIBR DRUG-seq U2OS MoA Box Gene Expression Profiles

Dose=0.01uM (Novartis, 60928)

Link: https://pubchem.ncbi.nlm.nih.gov/compound/60928
Set type: drug perturbation
Association: gene-drug perturbation associations by differential expression of gene following drug perturbation
Measurement: gene expression by RNA-seq

Increased expression (3):
RPS18 RPL35 MRPL36
